Organism: Homo sapiens
Source: Harmonizome dataset Tahoe Therapeutics Tahoe 100M Perturbation Atlas
Set type: drug perturbation
Association: gene-drug perturbation associations by differential expression of gene following drug perturbation
Measurement: gene expression by RNA-seq

Increased expression (100):
- PTGS2 (prostaglandin-endoperoxide synthase 2)
- ITGA2 (integrin subunit alpha 2)
- EXT1 (exostosin glycosyltransferase 1)
- VCL (vinculin)
- HIF1A (hypoxia inducible factor 1 subunit alpha)
- GLIS3 (GLIS family zinc finger 3)
- AHR (aryl hydrocarbon receptor)
- TMEM156 (transmembrane protein 156)
- OSMR (oncostatin M receptor)
- MYH9 (myosin heavy chain 9)
- NRP1 (neuropilin 1)
- ASPH (aspartate beta-hydroxylase)
- NRIP1 (nuclear receptor interacting protein 1)
- HNRNPA2B1 (heterogeneous nuclear ribonucleoprotein A2/B1)
- SMOX (spermine oxidase)
- B4GALT5 (beta-1,4-galactosyltransferase 5)
- SPRED2 (sprouty related EVH1 domain containing 2)
- MBD5 (methyl-CpG binding domain protein 5)
- SMYD3 (SET and MYND domain containing 3)
- ABCA1 (ATP binding cassette subfamily A member 1)
- SMAD3 (SMAD family member 3)
- NAMPT (nicotinamide phosphoribosyltransferase)
- DST (dystonin)
- ETNK1 (ethanolamine kinase 1)
- NPAS2 (neuronal PAS domain protein 2)
- SEPTIN9 (septin 9)
- ADD3 (adducin 3)
- TBC1D8 (TBC1 domain family member 8)
- GPCPD1 (glycerophosphocholine phosphodiesterase 1)
- ETV6 (ETS variant transcription factor 6)
- UBR5 (ubiquitin protein ligase E3 component n-recognin 5)
- SOS1 (SOS Ras/Rac guanine nucleotide exchange factor 1)
- HS2ST1 (heparan sulfate 2-O-sulfotransferase 1)
- FOXP1 (forkhead box P1)
- CAB39 (calcium binding protein 39)
- FNDC3B (fibronectin type III domain containing 3B)
- TFPI (tissue factor pathway inhibitor)
- TOP1 (DNA topoisomerase I)
- SPRED1 (sprouty related EVH1 domain containing 1)
- IL6ST (interleukin 6 cytokine family signal transducer)
- RUNX2 (RUNX family transcription factor 2)
- CENPF (centromere protein F)
- ITGB1 (integrin subunit beta 1)
- SVIL (supervillin)
- ITGA1 (integrin subunit alpha 1)
- CDH11 (cadherin 11)
- WDR26 (WD repeat domain 26)
- ITGB5 (integrin subunit beta 5)
- PRELID2 (PRELI domain containing 2)
- PELO (pelota mRNA surveillance and ribosome rescue factor)
- TAS2R14 (taste 2 receptor member 14)
- ACTR3 (actin related protein 3)
- MYO10 (myosin X)
- RAB31 (RAB31, member RAS oncogene family)
- SHB (SH2 domain containing adaptor protein B)
- WWTR1 (WW domain containing transcription regulator 1)
- SSH1 (slingshot protein phosphatase 1)
- NHS (NHS actin remodeling regulator)
- ACTN4 (actinin alpha 4)
- NTN4 (netrin 4)
- NPC1 (NPC intracellular cholesterol transporter 1)
- SIPA1L1 (signal induced proliferation associated 1 like 1)
- MCTP2 (multiple C2 and transmembrane domain containing 2)
- GALNT2 (polypeptide N-acetylgalactosaminyltransferase 2)
- SP3 (Sp3 transcription factor)
- ZC3H11A (zinc finger CCCH-type containing 11A)
- TRIP12 (thyroid hormone receptor interactor 12)
- FNBP1 (formin binding protein 1)
- RO60 (Ro60, Y RNA binding protein)
- FAF2 (Fas associated factor family member 2)
- TGFBR2 (transforming growth factor beta receptor 2)
- VMP1 (vacuole membrane protein 1)
- NR3C1 (nuclear receptor subfamily 3 group C member 1)
- HUWE1 (HECT, UBA and WWE domain containing E3 ubiquitin protein ligase 1)
- ETV1 (ETS variant transcription factor 1)
- FNDC3A (fibronectin type III domain containing 3A)
- CANX (calnexin)
- CTNND1 (catenin delta 1)
- SPTBN1 (spectrin beta, non-erythrocytic 1)
- KLHL5 (kelch like family member 5)
- MKI67 (marker of proliferation Ki-67)
- FAM3C (FAM3 metabolism regulating signaling molecule C)
- NPM1 (nucleophosmin 1)
- CD44 (CD44 molecule (IN blood group))
- CORO1C (coronin 1C)
- STAT1 (signal transducer and activator of transcription 1)
- CDCP1 (CUB domain containing protein 1)
- DOCK5 (dedicator of cytokinesis 5)
- PPFIBP1 (PPFIB scaffold protein 1)
- NFE2L2 (NFE2 like bZIP transcription factor 2)
- GATAD2B (GATA zinc finger domain containing 2B)
- KSR1 (kinase suppressor of ras 1)
- PDLIM5 (PDZ and LIM domain 5)
- PHC2 (polyhomeotic homolog 2)
- OGA (O-GlcNAcase)
- PLPP6 (phospholipid phosphatase 6)
- PHF3 (PHD finger protein 3)
- RBMS1 (RNA binding motif single stranded interacting protein 1)
- CUL3 (cullin 3)
- MAP4K4 (mitogen-activated protein kinase kinase kinase kinase 4)

Decreased expression (100):
- HSP90B1 (heat shock protein 90 beta family member 1)
- PTMA (prothymosin alpha)
- NDRG1 (N-myc downstream regulated 1)
- GAPDH (glyceraldehyde-3-phosphate dehydrogenase)
- MT2A (metallothionein 2A)
- FTL (ferritin light chain)
- TMSB10 (thymosin beta 10)
- CXCL8 (C-X-C motif chemokine ligand 8)
- HSPA5 (heat shock protein family A (Hsp70) member 5)
- MRPS6 (mitochondrial ribosomal protein S6)
- VIM (vimentin)
- HILPDA (hypoxia inducible lipid droplet associated)
- HLA-B (major histocompatibility complex, class I, B)
- TPT1 (tumor protein, translationally-controlled 1)
- ZFP36L1 (ZFP36 like 1 zinc finger CCCH-type)
- LMNA (lamin A/C)
- S100A6 (S100 calcium binding protein A6)
- STC2 (stanniocalcin 2)
- RPL35A (ribosomal protein L35a)
- NRG1 (neuregulin 1)
- P4HA1 (prolyl 4-hydroxylase subunit alpha 1)
- GRB10 (growth factor receptor bound protein 10)
- RPS6 (ribosomal protein S6)
- SLC5A3 (solute carrier family 5 member 3)
- KCNMA1 (potassium calcium-activated channel subfamily M alpha 1)
- LOC102724023 (glutamine amidotransferase class 1 domain containing 3B)
- IFI27 (interferon alpha inducible protein 27)
- PLIN2 (perilipin 2)
- ERO1A (endoplasmic reticulum oxidoreductase 1 alpha)
- ACTG1 (actin gamma 1)
- SLC25A37 (solute carrier family 25 member 37)
- RBPJ (recombination signal binding protein for immunoglobulin kappa J region)
- RPL37A (ribosomal protein L37a)
- P4HB (prolyl 4-hydroxylase subunit beta)
- B2M (beta-2-microglobulin)
- S100A10 (S100 calcium binding protein A10)
- CADM1 (cell adhesion molecule 1)
- TMSB4X (thymosin beta 4 X-linked)
- FTH1 (ferritin heavy chain 1)
- RPL9 (ribosomal protein L9)
- TRIO (trio Rho guanine nucleotide exchange factor)
- FOSB (FosB proto-oncogene, AP-1 transcription factor subunit)
- LIMCH1 (LIM and calponin homology domains 1)
- HSP90AA1 (heat shock protein 90 alpha family class A member 1)
- RPS27 (ribosomal protein S27)
- RPS8 (ribosomal protein S8)
- SLC2A3 (solute carrier family 2 member 3)
- IGFBP3 (insulin like growth factor binding protein 3)
- NUCKS1 (nuclear casein kinase and cyclin dependent kinase substrate 1)
- FAM13A (family with sequence similarity 13 member A)
- IER3 (immediate early response 3)
- POTEF (POTE ankyrin domain family member F)
- SERPINE2 (serpin family E member 2)
- RABGEF1 (RAB guanine nucleotide exchange factor 1)
- RPLP1 (ribosomal protein lateral stalk subunit P1)
- RPS29 (ribosomal protein S29)
- PDIA3 (protein disulfide isomerase family A member 3)
- RPL31 (ribosomal protein L31)
- RPL23 (ribosomal protein L23)
- SOX4 (SRY-box transcription factor 4)
- APBB2 (amyloid beta precursor protein binding family B member 2)
- TFPI2 (tissue factor pathway inhibitor 2)
- RPS12 (ribosomal protein S12)
- SPAG9 (sperm associated antigen 9)
- RPS25 (ribosomal protein S25)
- RAI14 (retinoic acid induced 14)
- ESYT2 (extended synaptotagmin 2)
- SCD (stearoyl-CoA desaturase)
- RPS19 (ribosomal protein S19)
- RPS3 (ribosomal protein S3)
- ZSWIM6 (zinc finger SWIM-type containing 6)
- ABL2 (ABL proto-oncogene 2, non-receptor tyrosine kinase)
- LRRFIP1 (LRR binding FLII interacting protein 1)
- HLA-A (major histocompatibility complex, class I, A)
- GBE1 (1,4-alpha-glucan branching enzyme 1)
- EIF1 (eukaryotic translation initiation factor 1)
- RPL36 (ribosomal protein L36)
- RACK1 (receptor for activated C kinase 1)
- WDR45B (WD repeat domain 45B)
- RPL34 (ribosomal protein L34)
- RPS24 (ribosomal protein S24)
- S100A9 (S100 calcium binding protein A9)
- MYOF (myoferlin)
- HMGA2 (high mobility group AT-hook 2)
- AKAP12 (A-kinase anchoring protein 12)
- RPL12 (ribosomal protein L12)
- SQSTM1 (sequestosome 1)
- HMGA1 (high mobility group AT-hook 1)
- ENO2 (enolase 2)
- WSB1 (WD repeat and SOCS box containing 1)
- JUN (Jun proto-oncogene, AP-1 transcription factor subunit)
- GARS1 (glycyl-tRNA synthetase 1)
- IL6 (interleukin 6)
- RPL26 (ribosomal protein L26)
- NFATC2 (nuclear factor of activated T cells 2)
- UBA6 (ubiquitin like modifier activating enzyme 6)
- ATP1B1 (ATPase Na+/K+ transporting subunit beta 1)
- RPS11 (ribosomal protein S11)
- RPL37 (ribosomal protein L37)
- UBC (ubiquitin C)

Gene list: Filgotinib_SW 900
Filgotinib perturbation in SW 900 cell line (Tahoe Therapeutics)
